Organism: Homo sapiens
Source: Enrichr library LINCS L1000 Chem Pert
Set type: genes differentially expressed after treatment with a drug or compound
Resource: https://clue.io/

Up-regulated or higher (134):
- CEP97 (centrosomal protein 97)
- CILP (cartilage intermediate layer protein)
- KCNQ2 (potassium voltage-gated channel subfamily Q member 2)
- CD81 (CD81 molecule)
- BNC2 (basonuclin zinc finger protein 2)
- XPO7 (exportin 7)
- CLEC4M (C-type lectin domain family 4 member M)
- PCGF2 (polycomb group ring finger 2)
- ADM (adrenomedullin)
- ANKRD12 (ankyrin repeat domain 12)
- PTK2B (protein tyrosine kinase 2 beta)
- CPNE3 (copine 3)
- IFI44L (interferon induced protein 44 like)
- HMX1 (H6 family homeobox 1)
- CLIC4 (CLIC family member 4)
- TBC1D9 (TBC1 domain family member 9)
- HEBP1 (heme binding protein 1)
- LSM14A (LSM14A mRNA processing body assembly factor)
- ADCK2 (aarF domain containing kinase 2)
- KRT5 (keratin 5)
- BHLHE40 (basic helix-loop-helix family member e40)
- CEP131 (centrosomal protein 131)
- GYG2 (glycogenin 2)
- ARPC2 (actin related protein 2/3 complex subunit 2)
- DNAI2 (dynein axonemal intermediate chain 2)
- ABI2 (abl interactor 2)
- DKK3 (dickkopf Wnt signaling pathway inhibitor 3)
- SYNGR3 (synaptogyrin 3)
- ITPR1 (inositol 1,4,5-trisphosphate receptor type 1)
- DDIT4 (DNA damage inducible transcript 4)
- IFNGR1 (interferon gamma receptor 1)
- ASMTL (acetylserotonin O-methyltransferase like)
- CCHCR1 (coiled-coil alpha-helical rod protein 1)
- CLN3 (CLN3 lysosomal/endosomal transmembrane protein, battenin)
- FOXJ3 (forkhead box J3)
- ACSBG1 (acyl-CoA synthetase bubblegum family member 1)
- NPEPL1 (aminopeptidase like 1)
- SLC27A3 (solute carrier family 27 member 3)
- SH3BP5 (SH3 domain binding protein 5)
- IQCC (IQ motif containing C)
- GLUD2 (glutamate dehydrogenase 2)
- GPR137 (G protein-coupled receptor 137)
- AMACR (alpha-methylacyl-CoA racemase)
- MYLK (myosin light chain kinase)
- PROS1 (protein S)
- NR2F6 (nuclear receptor subfamily 2 group F member 6)
- UBQLN2 (ubiquilin 2)
- HTR5A (5-hydroxytryptamine receptor 5A)
- SORBS3 (sorbin and SH3 domain containing 3)
- ATG9A (autophagy related 9A)
- DBH (dopamine beta-hydroxylase)
- CDHR1 (cadherin related family member 1)
- ASB4 (ankyrin repeat and SOCS box containing 4)
- SEC23A (SEC23 homolog A, COPII component)
- CREB1 (cAMP responsive element binding protein 1)
- DEXI (Dexi homolog)
- HERC6 (HECT and RLD domain containing E3 ubiquitin protein ligase family member 6)
- HOMER2 (homer scaffold protein 2)
- DNMT3A (DNA methyltransferase 3 alpha)
- RARB (retinoic acid receptor beta)
- ST3GAL6 (ST3 beta-galactoside alpha-2,3-sialyltransferase 6)
- REEP5 (receptor accessory protein 5)
- MLN (motilin)
- KIF2C (kinesin family member 2C)
- BMP8A (bone morphogenetic protein 8a)
- ADCY2 (adenylate cyclase 2)
- CDC40 (cell division cycle 40)
- POLD4 (DNA polymerase delta 4, accessory subunit)
- CXCL11 (C-X-C motif chemokine ligand 11)
- WASHC4 (WASH complex subunit 4)
- HLTF (helicase like transcription factor)
- EPS8L1 (EPS8 signaling adaptor L1)
- WASHC3 (WASH complex subunit 3)
- AASS (aminoadipate-semialdehyde synthase)
- AMDHD2 (amidohydrolase domain containing 2)
- VAV3 (vav guanine nucleotide exchange factor 3)
- ATP5PO (ATP synthase peripheral stalk subunit OSCP)
- PNLIPRP2 (pancreatic lipase related protein 2 (gene/pseudogene))
- PTN (pleiotrophin)
- KDM4B (lysine demethylase 4B)
- NRP2 (neuropilin 2)
- HIGD1B (HIG1 hypoxia inducible domain family member 1B)
- SMC1A (structural maintenance of chromosomes 1A)
- EZH1 (enhancer of zeste 1 polycomb repressive complex 2 subunit)
- ENDOU (endonuclease, poly(U) specific)
- ADAM28 (ADAM metallopeptidase domain 28)
- DOCK6 (dedicator of cytokinesis 6)
- CIB2 (calcium and integrin binding family member 2)
- KCNK5 (potassium two pore domain channel subfamily K member 5)
- CACNA1D (calcium voltage-gated channel subunit alpha1 D)
- TBC1D1 (TBC1 domain family member 1)
- AURKB (aurora kinase B)
- DPF2 (double PHD fingers 2)
- TANK (TRAF family member associated NFKB activator)
- CAPZA2 (capping actin protein of muscle Z-line subunit alpha 2)
- IFNA2 (interferon alpha 2)
- TANC2 (tetratricopeptide repeat, ankyrin repeat and coiled-coil containing 2)
- GRM5 (glutamate metabotropic receptor 5)
- ARRB2 (arrestin beta 2)
- LDB3 (LIM domain binding 3)
- PPP1R12B (protein phosphatase 1 regulatory subunit 12B)
- BAG3 (BAG cochaperone 3)
- REEP4 (receptor accessory protein 4)
- DHRS12 (dehydrogenase/reductase 12)
- FAM149B1 (family with sequence similarity 149 member B1)
- NALF2 (NALCN channel auxiliary factor 2)
- BTD (biotinidase)
- NAV2 (neuron navigator 2)
- AZGP1P1 (AZGP1 pseudogene 1)
- ITGB3 (integrin subunit beta 3)
- JPT2 (Jupiter microtubule associated homolog 2)
- HOXB8 (homeobox B8)
- ABCA4 (ATP binding cassette subfamily A member 4)
- CARMIL1 (capping protein regulator and myosin 1 linker 1)
- ENTREP3 (endosomal transmembrane epsin interactor 3)
- CCND1 (cyclin D1)
- ADH5 (alcohol dehydrogenase 5 (class III), chi polypeptide)
- PPP1R14B (protein phosphatase 1 regulatory inhibitor subunit 14B)
- HCG4 (HLA complex group 4)
- ERLIN1 (ER lipid raft associated 1)
- KDM4A (lysine demethylase 4A)
- BAP1 (BRCA1 associated deubiquitinase 1)
- APOE (apolipoprotein E)
- DNASE1L3 (deoxyribonuclease 1L3)
- NUP62 (nucleoporin 62)
- ELK4 (ETS transcription factor ELK4)
- IL13RA1 (interleukin 13 receptor subunit alpha 1)
- NTRK2 (neurotrophic receptor tyrosine kinase 2)
- ASAP2 (ArfGAP with SH3 domain, ankyrin repeat and PH domain 2)
- ACAA2 (acetyl-CoA acyltransferase 2)
- GRIK1 (glutamate ionotropic receptor kainate type subunit 1)
- CYP2R1 (cytochrome P450 family 2 subfamily R member 1)
- CREB3L1 (cAMP responsive element binding protein 3 like 1)
- CCR9 (C-C motif chemokine receptor 9)

Down-regulated or lower (57):
- SCYL3 (SCY1 like pseudokinase 3)
- TNFRSF4 (TNF receptor superfamily member 4)
- OXCT1 (3-oxoacid CoA-transferase 1)
- ARL6IP4 (ARF like GTPase 6 interacting protein 4)
- CLEC1B (C-type lectin domain family 1 member B)
- NCK2 (NCK adaptor protein 2)
- ALDOA (aldolase, fructose-bisphosphate A)
- RPN1 (ribophorin I)
- RETREG2 (reticulophagy regulator family member 2)
- FAM135A (family with sequence similarity 135 member A)
- CWH43 (cell wall biogenesis 43 C-terminal homolog)
- FEV (FEV transcription factor, ETS family member)
- BHMT2 (betaine--homocysteine S-methyltransferase 2)
- DNAJC15 (DnaJ heat shock protein family (Hsp40) member C15)
- STAT5B (signal transducer and activator of transcription 5B)
- TOMM70 (translocase of outer mitochondrial membrane 70)
- BMP3 (bone morphogenetic protein 3)
- CASP10 (caspase 10)
- NMT1 (N-myristoyltransferase 1)
- BEX4 (brain expressed X-linked 4)
- GP2 (glycoprotein 2)
- ALDH9A1 (aldehyde dehydrogenase 9 family member A1)
- CYP2A7P1 (cytochrome P450 family 2 subfamily A member 7 pseudogene 1)
- CLEC2B (C-type lectin domain family 2 member B)
- CDCA4 (cell division cycle associated 4)
- FBLN2 (fibulin 2)
- MMP1 (matrix metallopeptidase 1)
- HCG4B (HLA complex group 4B)
- COPB2 (coat protein complex I subunit beta 2)
- PLEKHH3 (pleckstrin homology, MyTH4 and FERM domain containing H3)
- ZNF473 (zinc finger protein 473)
- CTNS (cystinosin, lysosomal cystine transporter)
- CADM4 (cell adhesion molecule 4)
- EID1 (EP300 interacting inhibitor of differentiation 1)
- GHRHR (growth hormone releasing hormone receptor)
- TIMCC (TIM double twin CX3C motif chaperone)
- QTGAL (queuosine-tRNA galactosyltransferase)
- ADGRB3 (adhesion G protein-coupled receptor B3)
- TBPL1 (TATA-box binding protein like 1)
- MBNL1 (muscleblind like splicing regulator 1)
- HAX1 (HCLS1 associated protein X-1)
- CCNB1 (cyclin B1)
- ARFGEF2 (ARF guanine nucleotide exchange factor 2)
- PCM1 (pericentriolar material 1)
- HROB (homologous recombination factor with OB-fold)
- KSR1 (kinase suppressor of ras 1)
- RBFOX1 (RNA binding fox-1 homolog 1)
- LPGAT1 (lysophosphatidylglycerol acyltransferase 1)
- CD40 (CD40 molecule)
- LOC100499177
- FGA (fibrinogen alpha chain)
- ARHGAP25 (Rho GTPase activating protein 25)
- HADHA (hydroxyacyl-CoA dehydrogenase trifunctional multienzyme complex subunit alpha)
- EHBP1 (EH domain binding protein 1)
- ATF7IP (activating transcription factor 7 interacting protein)
- EIF5A (eukaryotic translation initiation factor 5A)
- CYP1A1 (cytochrome P450 family 1 subfamily A member 1)

Gene list: CPC006 AGS 6H-BRD-K66792149-11.1
